CRCGN015_HEPG2_48H:H23
Homo sapiens, Harmonizome dataset Carcinogenome Chemical Perturbation Carcinogenicity Signatures

CH-223191 33.62 um perturbation at 48 h in HEPG2 (Carcinogenome)

Set type: small molecule perturbation
Association: gene-small molecule perturbation associations by differential expression of gene following small molecule perturbation
Measurement: gene expression by L1000 assay

Increased expression (32):
- IL4R (interleukin 4 receptor)
- CEBPD (CCAAT enhancer binding protein delta)
- TRIB3 (tribbles pseudokinase 3)
- METRN (meteorin, glial cell differentiation regulator)
- EPHB2 (EPH receptor B2)
- SQSTM1 (sequestosome 1)
- ADAT1 (adenosine deaminase tRNA specific 1)
- TRIB1 (tribbles pseudokinase 1)
- EGR1 (early growth response 1)
- ZFP36 (ZFP36 zinc finger CCCH-type)
- PLP2 (proteolipid protein 2)
- MTHFD2 (methylenetetrahydrofolate dehydrogenase (NADP+ dependent) 2, methenyltetrahydrofolate cyclohydrolase)
- NARS1 (asparaginyl-tRNA synthetase 1)
- PIK3CA (phosphatidylinositol-4,5-bisphosphate 3-kinase catalytic subunit alpha)
- BAMBI (BMP and activin membrane bound inhibitor)
- PWP2 (PWP2 small subunit processome component)
- ASNS (asparagine synthetase (glutamine-hydrolyzing))
- PPOX (protoporphyrinogen oxidase)
- HSPA13 (heat shock protein family A (Hsp70) member 13)
- UBQLN2 (ubiquilin 2)
- LOC102724560 (cystathionine beta-synthase like)
- ACOT9 (acyl-CoA thioesterase 9)
- CBX4 (chromobox 4)
- FANCE (FA complementation group E)
- FZD1 (frizzled class receptor 1)
- TSC22D1 (TSC22 domain family member 1)
- GARS1 (glycyl-tRNA synthetase 1)
- IER3 (immediate early response 3)
- AARS1 (alanyl-tRNA synthetase 1)
- CHN1 (chimerin 1)
- SHB (SH2 domain containing adaptor protein B)
- NFE2L3 (NFE2 like bZIP transcription factor 3)

Decreased expression (38):
- CCNB1 (cyclin B1)
- MCUR1 (mitochondrial calcium uniporter regulator 1)
- PROM1 (prominin 1)
- SESN1 (sestrin 1)
- LYPLA1 (lysophospholipase 1)
- AURKB (aurora kinase B)
- ALDH1A1 (aldehyde dehydrogenase 1 family member A1)
- ALDH7A1 (aldehyde dehydrogenase 7 family member A1)
- PDLIM1 (PDZ and LIM domain 1)
- RAB1B (RAB1B, member RAS oncogene family)
- HMOX1 (heme oxygenase 1)
- CIAPIN1 (cytokine induced apoptosis inhibitor 1)
- HSPB2 (heat shock protein family B (small) member 2)
- PTCD2 (pentatricopeptide repeat domain 2)
- P2RY14 (purinergic receptor P2Y14)
- PGAM4 (phosphoglycerate mutase family member 4)
- MRPL15 (mitochondrial ribosomal protein L15)
- ARID3B (AT-rich interaction domain 3B)
- STMN1 (stathmin 1)
- SYT2 (synaptotagmin 2)
- TTK (TTK protein kinase)
- BIRC5 (baculoviral IAP repeat containing 5)
- ZNF552 (zinc finger protein 552)
- CDC20 (cell division cycle 20)
- MEA1 (male-enhanced antigen 1)
- CASP7 (caspase 7)
- F8 (coagulation factor VIII)
- ANAPC15 (anaphase promoting complex subunit 15)
- TMEM187 (transmembrane protein 187)
- CALCA (calcitonin related polypeptide alpha)
- AGBL5 (AGBL carboxypeptidase 5)
- DNAJC15 (DnaJ heat shock protein family (Hsp40) member C15)
- LOC112694756 (uncharaterized LOC112694756)
- SNRNP25 (small nuclear ribonucleoprotein U11/U12 subunit 25)
- F13A1 (coagulation factor XIII A chain)
- CHCHD7 (coiled-coil-helix-coiled-coil-helix domain containing 7)
- AMT (aminomethyltransferase)
- CCNG1 (cyclin G1)
